Gene list: A549 BMS-536924 100NM 24H
Species: Homo sapiens
Database: Enrichr library Sciplex Drug Perturbation Signatures 2025
Set type: genes differentially expressed after treatment with a drug or compound
Resource: https://jaspar.elixir.no/

Up-regulated or higher (497):
ABCB7, ABHD3, ABL2, ACACA, ACSS2, ACTG1, ACTN4, ADAM17, ADD2, AFG2A, AHNAK, AKR1B10, AKR1C3, ALDH1A1, ALDH3A1, ALDH3B1, ALPK1, ANAPC5, ANKRD11, ANLN, ANXA2, AOPEP, AP2S1, AP3M2, AREG,
ARF1, ARFGEF2, ARHGAP11B, ARHGAP24, ARPC5, ASAP1, ASCC1, ASCC3, ASPH, ASPM, ASTN2, ATAD2, ATAD5, ATG7, ATP2B1, ATP5F1E, ATP5MF, ATP9B, AURKA, AVEN, BAZ1A, BCCIP, BICD1, BICRAL, BOD1L1,
BRCA1, BRI3BP, BTF3L4, CA12, CADM1, CADM2, CALM1, CAMKMT, CAND1, CAPNS1, CARS2, CCDC137, CCDC57, CCND1, CCNY, CD2AP, CD81, CDC25B, CDC42EP4, CDK5RAP2, CDK6, CEACAM6, CENPE, CERS6, CGGBP1,
CHCHD10, CHCHD2, CHFR, CHORDC1, CKAP4, CKAP5, CLIP1, CLSPN, CMIP, CNIH1, CNOT9, CPLX2, CPNE4, CPSF3, CPT1A, CRLS1, CRTC1, CSE1L, CSGALNACT1, CTNNA3, CUEDC1, CWC27, CYRIB, DBF4B, DBI,
DCTN1, DDX24, DDX6, DENND5B, DGKH, DHX8, DIAPH3, DIDO1, DIP2B, DLGAP5, DMWD, DNA2, DNAJC22, DNAJC7, DNM1L, DNMT1, DOCK10, DSTN, DYNC1H1, ECE1, EEA1, EFNA5, EGFR, EIF3A, EIF3B,
EIF4B, EIF4E, EIF4G1, EIF5AL1, EIF5B, ELF3, ELMOD3, ENO1, ENSA, EPB41, EPHX1, EPS8L2, ERGIC2, ERGIC3, FADS2, FAM193A, FASN, FBL, FBXL5, FKRP, FLNA, FLNB, FOSL2, FTH1, FTL,
FUS, FXYD5, GAPDH, GART, GCLC, GK5, GLI2, GNAQ, GNPDA1, GOLM1, GPATCH4, GPHN, GRB2, GSTCD, GSTP1, GTSE1, H2AX, H2AZ2, HAT1, HBS1L, HDAC7, HDGF, HDLBP, HIBCH, HMG20A,
HNRNPU, HNRNPUL1, HOOK3, HSP90AA1, HSP90AB1, HSPA8, HUWE1, IARS1, IFT172, IGFBP4, ILF3, IP6K2, IPO11, IPO9, ITCH, KAT6A, KATNBL1, KCTD13, KCTD20, KDELR2, KDSR, KIAA0232, KIAA1549, KIF13B, KIF20B,
KIF2A, KMT2C, KRT18, KRT19, KRT7, KRT8, KRT81, KTN1, LAMC1, LARP1, LASP1, LCOR, LDHA, LIMCH1, LMNA, LMNB1, LNX1, LOC112694756, LRIG1, LRRC23, LY6E, MACF1, MAML2, MANF, MAP2K5,
MAP3K14, MAP3K15, MAP3K20, MAP4, MAP4K4, MAPKAP1, MARCKS, MARK2, MAST2, MCM10, MCM3, MCM5, MED13L, MED24, MED6, MFSD11, MGST3, MICU1, MLXIP, MMAB, MMS22L, MPG, MRPS11, MRTFA, MSI2,
MTDH, MTFR1, MTMR14, MYADM, MYBL2, MYH9, MYL6, MYO1B, MYO5A, MYOF, NAT8, NBDY, NCAPD2, NCAPG2, NCOA7, NDUFB9, NF2, NFE2L1, NFE2L2, NFYC, NIPSNAP1, NLK, NME1, NPAS2, NQO1,
NR3C1, NSD2, NSMCE2, NSRP1, NUP205, NXPE3, OAZ1, OTUB1, PA2G4, PACS1, PALB2, PAWR, PCDH9, PCM1, PCNA, PCYT1A, PDE7A, PDGFD, PDPR, PDS5A, PDSS2, PELP1, PFKFB3, PHTF2, PIGM,
PIK3R4, PITPNC1, PKM, PLEKHA6, PLK1, POLK, POLR1A, POLR2E, POTEF, PPP1R12A, PPP1R13B, PPP1R15B, PPP2R2C, PPP2R5A, PRC1, PRIM2, PRKCSH, PRKDC, PRPF40A, PSMA5, PTGES3, PTMA, PUM1, PUM3, PWP1,
PYGB, QSER1, R3HDM2, RAB11FIP1, RAB34, RAB7A, RABGAP1L, RAI14, RALGAPA1, RANBP2, RBBP4, RBFOX2, RBM10, RBM28, RBM33, RBM8A, RECQL, REV3L, RFX7, RGS20, RNASE3, RNF215, RNFT2, ROCK1, ROCK2,
RORA, RPL10A, RPL13A, RPL19, RPL27, RPL30, RPL39, RPLP0, RPLP1, RPS14, RPS15, RPS18, RPS29, RPS4Y1, RPS6, RPS8, RSL1D1, RTN4, RTN4RL2, RTTN, RUNX1, S100A10, SACK1D, SDC1, SEC22A,
SEC31A, SEC61A1, SELENOI, SERGEF, SET, SETBP1, SFT2D2, SIPA1L3, SKP1, SLC12A2, SLC35F3, SLC7A11, SLC7A5, SLC7A7, SMAD3, SMG1, SMYD3, SND1, SNRNP200, SNRPB, SNX1, SNX5, SNX6, SORT1, SOS1,
SP3, SPAG1, SPECC1, SPIDR, SPNS1, SPTLC2, SREBF2, SRPK1, STIL, STIM1, STK32B, STRBP, SUPT16H, SYNE1, SYNE2, SYNM, TAF15, TAGLN2, TBC1D12, TCF12, TEAD1, TELO2, TFPI2, THADA, TKT,
TLK2, TM7SF3, TMBIM6, TMEM59, TMOD3, TMPO, TMX2, TNFAIP8, TNKS, TNPO2, TNRC18, TNS3, TOMM20, TOP2A, TPI1, TPX2, TRERF1, TRIM28, TRIM9, TRIP11, TRIP12, TSR1, TTC17, TTC19, TTC21B,
TTC28, TTC7A, TTLL10, TUBA1B, TUBGCP2, TUFM, TUSC3, TXNRD1, UBAP2L, UBL4A, UBR5, UBXN2A, UGGT1, UQCRC2, UQCRH, USP3, VARS1, VAV2, VIM, VKORC1L1, VPS72, WAC, WDHD1, WNT7B, WRN,
WWP1, XPO5, XPO7, XRCC5, XRCC6, XYLB, YIF1B, YME1L1, YTHDF2, YWHAG, ZBTB20, ZBTB38, ZC3H18, ZC3H3, ZC3HC1, ZFAND3, ZFHX3, ZFP64, ZMAT4, ZNF680, ZNF770, ZNRF1

Down-regulated or lower (500):
ZFX, CST3, INTS2, VPS53, CEP290, PER2, AKR1C1, NEDD9, MLLT6, CD55, RAPGEF2, SPTBN1, TANK, PPP2R2A, ATXN3, SLC35F5, NGLY1, RNF115, PAPSS2, AARS1, ZNRF3, SLC35B4, AKAP9, RBFOX3, CEP126,
BCAS3, THSD7A, CHD1L, HOMER2, IL1R1, SETD5, AVPI1, LAMA5, RNPEP, SUMF1, JMJD1C, CLU, PLPP1, WWTR1, SLC6A4, RPS23, KIFC3, SMAD2, MOB1A, DIAPH2, APPBP2, SNX14, SESTD1, CTBP2, RPRD2,
RAB10, SLC38A9, NCOA3, ITSN1, SH3KBP1, UBAP1, EDARADD, LPGAT1, HSPA9, RPS16, DNASE1, NHSL1, KDM2A, UBE2D2, REPS1, MTA3, OSBPL10, SOX4, RBM39, PDE10A, PPP6R3, RRBP1, IGFBP3, URI1, PLD3,
CACNA1D, DOCK8, RPS21, FOCAD, XPR1, UBXN4, RNF43, TAX1BP1, OPHN1, NR2C1, HIP1, VPS54, PPP3CA, LCLAT1, PTPRM, CUX1, RIOK3, COL4A5, PAN3, SPPL3, PIAS1, ALCAM, JUP, LIMD1, COL5A2,
GPCPD1, SEPTIN10, RILPL1, AK1, EXT1, ABR, ZBTB35, TRAM1, USP32, CD151, LDHB, BAZ2B, TBC1D8, PHLPP1, MBOAT2, SMIM44, AKAP1, FRMD3, PPP4R1, CNTNAP3B, SETD2, AFF4, PTAR1, SLC45A4, AIMP2,
DHDDS, MYO9A, RPS6KC1, SFMBT2, SLC30A5, ERC2, RPL8, DDX46, ARPC2, SRRM2, ZNF518A, WWC2, LUC7L3, PLA2G4A, COL4A3, PDE7B, WASHC5, CTSA, FOXN3, GLYR1, SIK3, GLS2, PLS1, FOXP1, CLIC4,
CCDC91, ATXN2, PPP1R21, MED13, GNPTAB, HM13, CRTAC1, DHX15, HECTD1, SLC25A13, TALDO1, NUMB, WDR43, SLC9A2, TAOK1, DAPK1, MYO1E, CD46, CDK17, RAPGEF1, HGD, PCDHB16, KLHL5, AFF1, RAB40B,
LRP1B, CDC42BPA, PHF21A, TNRC6B, FZR1, CMTM4, PON2, PDLIM1, TTC27, PDE3A, ATAD2B, GCC2, PTPN12, ADPGK, ANAPC1, SHTN1, TBK1, CASK, RPL28, TBC1D22A, PHGDH, TANC1, EVA1C, SFXN5, MUC5B,
ARHGAP26, AKR1C2, CYP24A1, NUP98, SRSF4, MYO6, FGA, PKN2, AKT3, PLS3, C5, SLC20A2, TRIO, COPA, GRAMD1A, TGOLN2, DNAAF9, FGFR1, CATSPERB, OGA, CCAR1, SLC39A11, RHPN2, ENOSF1, PCSK5,
MGAT5, ZFYVE9, PDE4D, FN1, BTAF1, ARHGAP12, USP9X, EML4, RPLP2, ATXN1, UBAP2, ANTXR1, LRRC28, CENPP, FNDC3B, RAPH1, BMPR1B, SLC38A1, PTGR1, ETF1, ABCC3, UBE2G1, ATE1, AATF, NR1D2,
KCNT2, NTN4, P3H4, TMEM41B, BRD3, MLPH, PLIN4, POC1B, RIC8B, TMEM164, SLC22A3, PDIA4, KDELR1, MIB1, MKLN1, WWC1, LRP8, LHFPL2, LLGL2, FTO, COX8A, KIF18A, PRPF6, GNE, NDFIP1,
VASP, ARHGAP21, GOSR1, SREK1, PHF14, NBEAL1, FHIT, ZMYM2, STOM, MBTD1, TBL1X, ROBO1, RACK1, CUL5, TANC2, MAP3K1, LARGE1, SEMA4B, PSEN1, GSR, KYNU, ST6GAL2, GPC6, XPNPEP3, USP14,
RHOBTB1, MAP3K9, RBM47, GAK, VIRMA, DGKD, PITRM1, UBE2R2, THSD4, SPATS2L, ZFAND5, HDAC8, PLCH1, GALNT15, DIS3L2, AGTPBP1, CSDE1, LRMDA, APP, CLEC16A, NEO1, CREBBP, GGNBP2, MTUS1, PPIG,
LPP, TAF2, GOLGA4, PSD3, PDE1C, AP1G1, MCTP1, CFDP1, TP63, RNF217, ABCC2, SLC6A6, PDIA5, EHBP1, GCFC2, TNFRSF10B, METAP2, SPATA7, PDE8A, ANK3, MPHOSPH9, ITGA3, FAM177A1, HIF1A, SRFBP1,
PAPPA, BRAF, TSG101, RNF145, DENND4A, CRIM1, TM4SF4, DNAJC2, NECTIN2, BMPR1A, CP, INO80, DHX32, BCL11B, NEDD8, ELMO1, DNAJC16, RBPMS, RERE, PHLPP2, NCOR2, FCGBP, TMCC1, TM9SF3, CEP78,
MAPK1IP1L, ITGAV, HGSNAT, MAGI3, PTPN3, USP53, TMTC2, SLC39A6, CLTC, ABHD17B, CNTN1, ZFP90, ARTN, VTI1A, XPO1, KPNA4, COX6B1, CDS2, DNAJC11, SCN9A, GULP1, PILRB, DENND4C, RABGAP1, CNOT2,
PROC, ARHGAP18, NPLOC4, RNF19A, P3H2, CTSL, VDAC2, CYSTM1, NFIA, AKAP13, PM20D1, NCOA1, BTBD7, RASAL2, PPIB, QRSL1, GYS1, BAZ2A, SCN8A, AGO3, SPAG9, FCHSD2, R3HDM1, SENP6, DENND5A,
VMP1, ARHGEF28, MPRIP, GPATCH2L, CDK13, ACSL3, LYN, NRG1, NFAT5, NUCKS1, CNKSR3, ARL15, KANSL1, SERPINA2, KIAA0319L, SCARB1, HSPA4, SUPT6H, EXT2, SPIRE1, ARHGEF2, PUM2, APLP2, PLXND1, THRB,
LTBR, MEGF9, SELENOF, ODR4, ST3GAL3, UBAC2, MAP2K4, FAM222B, ARID4B, TACC2, RHOBTB3, UBE2N, CYB5B, ATP2A2, PDK4, SYAP1, WDR20, TFDP2, STK24, SEC11A, DCBLD2, MAML3, LONP2, MPZL1, RPL32,
RPAP2, GRIN2D, H1-3, ATP7A, TPM4, U2SURP, PKP4, TXLNG, SLC23A1, BAIAP2L1, ZBTB41, IGF1R, DCAF5, GPRIN3, CD44, DSG2, SEPTIN11, PARN, FILIP1, ALKBH1, SMIM29, PPA2, PDE4B, GALNT11, MICALL1
